Organism: Mus musculus (genes given as human orthologs)
Source: ChEA3 benchmark signatures
Content: genes that go up after a single transcription factor is knocked out, knocked down or overexpressed (GEO study)

Genes (323):
AIMP2 ALAD ALDOA ALYREF APRT ATAD3A ATOX1 ATP13A1 ATP1A1 ATP5F1B ATP5F1C ATP5MC2 ATP5MC3 ATP5MF ATP5MG ATP5PO AURKAIP1 B2M BAG1 BANF1 BATF BHLHE40 BOLA2 BOLA3 BTF3
C1QBP CCDC86 CCND2 CCT3 CCT4 CCT6A CCT8 CD40 CD83 CDCA7 CDK5RAP3 CDV3 CETN3 CFP CHCHD1 COPS9 COX5A COX6A1 COX6B1 COXFA4 CSTB CTPS1 CYBA DCTPP1 DDX11
DDX21 DPAGT1 DYNLL1 EBI3 ECSIT EEF1B2 EEF1D EEF1G EIF1 EIF3D EIF3G EIF3I EIF3L EIF4A1 EIF4A3 EIF4G1 EIF4H EIF5A ELOB ENO1 ERH ETF1 EXOSC2 EXOSC7 FARSB
FASTKD4 FKBP4 FZR1 G3BP1 GAR1 GARS1 GART GFER GOT2 GPX1 GRM6 GSPT1 GTF2F2 GTPBP4 H2AC11 H2AC12 H2AC13 H2AC15 H2AC21 H2AZ1 H2BC11 H2BC9 HAT1 HDGF HEATR1
HINT1 HIRIP3 HJURP HNRNPAB HNRNPC HSP90AB1 HSP90B1 HSPA8 HSPA9 HSPD1 HSPE1 HSPH1 HYPK ICAM1 IFI30 IL4I1 IMP3 IMPDH2 IPO4 IRF4 IRGM ISCU IVNS1ABP KLHDC2 KRTCAP2
LAMP1 LARS1 LDHA LY6D MAK16 MFSD2A MIEN1 MIF MORF4L2 MRPL12 MRPL17 MRPL23 MRPL28 MRPL36 MRPL38 MRPL42 MRPS12 MRPS17 MRPS24 MRPS34 MRPS7 MRTO4 MT-ATP6 MT-CO2 MT-CYB
NAA10 NACA NDUFA10 NDUFA12 NDUFA7 NDUFA9 NDUFAB1 NDUFAF4 NDUFB8 NDUFS6 NDUFS7 NDUFV2 NEDD8 NFKBID NHP2 NME1 NME2 NMT1 NOC2L NOC4L NOP58 NPM1 NPM3 NUDC NUP205
NUP62 NUP85 ODC1 P4HB PARK7 PDAP1 PFDN2 PFN1 PGLS PHB2 PHF5A PLAC8 PNO1 POLR1E POLR2F POLR2J POLR2L POMP POP5 PPA1 PPAN PPIA PPID PPRC1 PRDX1
PRELID3B PRMT1 PRPF19 PSMA2 PSMA4 PSMA5 PSMA7 PSMB1 PSMB2 PSMB3 PSMB4 PSMB6 PSMD1 PSME1 PSME3 PTPRE RANBP1 RANGAP1 RANGRF RCL1 RPL10A RPL12 RPL13A RPL18 RPL23
RPL24 RPL26 RPL27 RPL27A RPL28 RPL29 RPL3 RPL31 RPL32 RPL34 RPL35 RPL36A RPL36AL RPL37 RPL38 RPL39 RPL41 RPL7A RPL9 RPLP1 RPLP2 RPN2 RPS10 RPS11 RPS12
RPS13 RPS14 RPS15 RPS16 RPS19 RPS2 RPS21 RPS25 RPS26 RPS27A RPS27L RPS29 RPS3 RPS4X RPS5 RPS6 RPS7 RPS8 RPS9 RRP12 RRP15 RRP1B RSL1D1 SEC61G SEM1
SEPTIN11 SERBP1 SF3B5 SFXN1 SIVA1 SLC25A5 SLPI SNAPC4 SNHG12 SNRNP25 SNRPB SNRPD1 SNRPD2 SNRPD3 SNRPF SNX11 SRM SRSF2 SRSF9 SSR2 SSR4 SSRP1 STIP1 STRAP SUMO2
TAF10 TAGLN2 TBCA TIMM8B TOMM7 TPI1 TRAP1 TRIM28 TRMT61A TUBA1B TUBB4B TUFM TXNL4A UBAP2 UBL5 UQCC2 UQCR10 UQCR11 UQCRH YBX1 ZNRD2 ZPR1 ZXDA

Experiment: MYC KNOCKIN MOUSE GSE39443 CREEDSID GENE 1847 UP
